# LJP006 MDAMB231 3H-AZD-7762-0.37

Organism: Homo sapiens
Source: Enrichr library LINCS L1000 Chem Pert
Set type: genes differentially expressed after treatment with a drug or compound
Resource: https://clue.io/

Up-regulated or higher (42):
- ABL1 (ABL proto-oncogene 1, non-receptor tyrosine kinase)
- ALCAM (activated leukocyte cell adhesion molecule)
- AQP9 (aquaporin 9)
- BASP1 (brain abundant membrane attached signal protein 1)
- CAV1 (caveolin 1)
- CXCL12 (C-X-C motif chemokine ligand 12)
- CXCL2 (C-X-C motif chemokine ligand 2)
- CXCL5 (C-X-C motif chemokine ligand 5)
- DCN (decorin)
- DDIT4 (DNA damage inducible transcript 4)
- EIF5A (eukaryotic translation initiation factor 5A)
- FXYD5 (FXYD domain containing ion transport regulator 5)
- HECA (HECA ribonucleoprotein granule regulator)
- HPGD (15-hydroxyprostaglandin dehydrogenase)
- IFI16 (interferon gamma inducible protein 16)
- IFI27 (interferon alpha inducible protein 27)
- IGHM (immunoglobulin heavy constant mu)
- IL1R2 (interleukin 1 receptor type 2)
- LAMA3 (laminin subunit alpha 3)
- LDLR (low density lipoprotein receptor)
- MAOB (monoamine oxidase B)
- MT1E (metallothionein 1E)
- NFIL3 (nuclear factor, interleukin 3 regulated)
- NFKBIA (NFKB inhibitor alpha)
- NIBAN1 (niban apoptosis regulator 1)
- NNMT (nicotinamide N-methyltransferase)
- NR3C1 (nuclear receptor subfamily 3 group C member 1)
- PBX3 (PBX homeobox 3)
- PDE4B (phosphodiesterase 4B)
- PLXND1 (plexin D1)
- PON3 (paraoxonase 3)
- PRKCH (protein kinase C eta)
- RAPGEF2 (Rap guanine nucleotide exchange factor 2)
- RIPOR2 (RHO family interacting cell polarization regulator 2)
- SOD2 (superoxide dismutase 2)
- SRGN (serglycin)
- TDO2 (tryptophan 2,3-dioxygenase)
- TLR4 (toll like receptor 4)
- TNS1 (tensin 1)
- TRIM22 (tripartite motif containing 22)
- TSC22D3 (TSC22 domain family member 3)
- VCAN (versican)

Down-regulated or lower (39):
ABCC5, ADRB2, AGT, ANXA3, ATF3, ATP1A2, BMP4, CD24, CD9, CLDN4, CXCL14, CXCR4, ENC1, EPCAM, ETS1, F3, FOSL1, FOXF1, FST, FZD7, HILPDA, INAVA, JUN, LCN2, LRRC15,
MAP7, MRPS7, MXRA5, MYC, NHERF1, NQO1, NUP85, PALLD, PLAT, SOX9, SRI, TACSTD2, TIMP3, TTC3
